Organism: Homo sapiens
Source: CM4AI KOLF21J CRISPRi Gene Perturbation Atlas, Harmonizome

Up-regulated genes (221):
SP7, GPR37L1, LY6S, CACNA1I, BTK, OR51M1, FAM25G, ZC2HC1B, RBMS1, ATOH7, KCNS1, ATG5, MNX1, DRC5, PRR4, CCDC170, TMEM196, ANXA2R, IFIT2, ARL5C, LOC124903233, FAM161B, TMEM275, AIRE, ATP13A4,
GATA1, ERFL, OR52E5, PHOX2A, PROB1, CFB, KLRF1, KLF1, GPSM3, SLC46A2, LTB, CCN5, FBXO15, CLDN10, LCT, PENK, TM4SF19, CCNO, NNMT, AGAP2, PCDHGA4, GJA5, OPRL1, USP37, COL20A1,
HAPLN2, GPBAR1, GPT, C1QTNF4, FAM228A, MLX, SYT6, TGM4, ACKR2, GRIA2, ERMN, NOTO, SLC5A7, PI3, PRX, SHISAL2A, GPATCH2L, RRH, COX8C, TMEM191B, TMEM253, KLHL10, SASH3, TMEM150B, GLT1D1,
FGF21, COX4I1, DYTN, DDX53, ATP11A, SPMIP10, IQCN, RSAD2, RIPPLY2, MTMR2, APLN, NUTM2A, PGM5, PITX3, ZC3HAV1, MSL1, SPMIP8, PRR22, SPRR1B, COL7A1, ANKRD63, PRND, OVGP1, USP26, GPX7,
SMURF2, ZNF324, TMEM236, DLK2, CKMT2, AWAT1, ANO10, CLEC2L, KCNK15, HPGDS, DIRAS2, COX6A2, CST6, PTGFR, C1orf146, TMIGD3, PLEK2, ANGPT4, TUBB1, LGR6, BET1L, PROX2, BARX1, PAQR5, SPDYE6,
IL18R1, BRDT, USP32, OLFM4, MAML1, NHLRC1, POU4F1, TYR, PREX1, TBC1D28, SNAI2, CYP3A7, MS4A4E, SPATA25, CIMIP2A, SFTA2, FAM135B, TNFSF9, KIAA0319L, PDYN, CWF19L2, CH25H, ZNF99, HTR4, ITPKA,
GSTM2, IRAK1BP1, SHD, SEL1L2, HNF1B, CNBD1, CCDC92, SRGAP3, C1QTNF3, SNPH, MEMO1, RIBC2, DND1, ZMYND12, PKHD1L1, CPA2, PSD2, DMP1, SLC26A9, MLKL, SLC6A17, LGSN, MROH5, IGFBP1, ALLC,
POSTN, ASB11, CATSPERZ, S1PR5, PHYHIP, EPGN, LGALS4, GPKOW, BRS3, GBA3, MGAM, CALY, MYZAP, DYDC1, TMEM213, MCHR1, CPLX1, PTP4A1, C22orf31, IRX5, DSG1, CERKL, CD244, MEIOSIN, PTBP2,
LPO, STK26, EHF, CLEC1A, SAMD3, SPACA4, ECEL1, GLCCI1, ALX4, C3AR1, STRIT1, MFSD6L, MAP3K7CL, LGALS7B, RGS9BP, PABPC1L2B, MYD88, PSD4, LHFPL7, PCDH17, DNAAF8

Silenced gene: C17orf58
